Organism: Rattus norvegicus
Source: Enrichr library TG GATES 2020
Set type: genes differentially expressed in rat or human cells and tissues after a compound
Resource: https://toxico.nibiohn.go.jp/english/

Genes (203):
Abcb1a, Abcc2, Abcg5, Abcg8, Acacb, Acer2, Acot3, Acsm2, Acsm5, Adh4, Alad, AMD2, Dao, Por, Arhgap6, Bcar3, Bdh1, C5l1, Ca14, Ca3, Ca8, Cars1, Ccnd1, Cd14, Cd8a,
Cd93, Cdc42ep4, Cdkn1a, Cdt1, Cgn, Chd1l, Chd7, Cimap1b, Cldn10, Clec10a, Cnn3, Coq10a, Coq8a, Creld2, Crot, Cryl1, Ctps2, Cul2, Cyp1a1, Cyp1a2, Cyp4a8, Cyp4f6, Dab1, Dbr1, Dnajb11,
Dyrk2, Edc3, Edem1, Ednra, Eepd1, Eif4ebp3, Ero1b, Esr1, Fabp5, Fads1, Fads2, Fasn, Faxdc2, Fbxo46, Fer1l5, Fga, Fgr, Fkbp5, Flad1, Fmo2, Gadd45g, Gbp7, Gch1, Gck, Gclc,
Gclm, Golim4, Got1, Gpam, Gpd2, Gsta3, Gys2, H6pd, Hacd3, Hacl1, Hat1, Hddc3, Herc3, Hes1, Hnrnpd, Homer1, Hsd17b12, Hycc2, Hyls1, Hyou1, Il1r1, Il7, Ing2, Ip6k2, Irx1,
Jam2, Klf4, Kmo, Lmcd1, LOC100909928, LOC102546992, Lpin1, Lpl, Lrat, Lrrfip1, Me1, Mgp, Mllt1, Mmd2, Mthfr, Myo1b, Nat8, Nat8f4, Nceh1, Nedd9, Nfix, Nox4, Npas2, Ociad2, Osgin1,
Otulinl, Paqr7, Pcbp4, Pcsk9, Pdp2, Pfkfb1, Pkp4, Plcxd2, Plekhb1, Pls1, Polg, Polg2, Ppat, Ppl, Ppm1l, Ppp1r10, Prim2, Proser2, Prss32, Ptprf, Pxylp1, Rapgef5, Rcan2, Rec114, Rem1,
Retreg1, Rfc3, Rhof, Rnd3, Rora, RT1-CE5, Rt1-ec2, RT1-T24-4, Scly, Serpina7, Sgf29, Sgk1, Sh3gl3, Sik1, Slc13a4, Slc16a10, Slc17a2, Slc17a3, Slc1a4, Slc22a25, Slc22a4, Slc25a25, Slc34a2, Slc38a3, Slc41a3,
Slc6a9, Slco1a4, Smim14, Spring1, Sptbn2, St3gal1, Stat3, Steap3, Sult1c2a, Tbl1x, Tcf20, Tcf7l2, Tfrc, Tgfb3, Tgm2, Thrb, Timp3, Tmem38b, Tnfaip8l1, Tob1, Traf6, Trio, Ugt2b34, Vegfb, Zbtb2,
Zfp512b, ZFP750, ZNF182

Gene set: 9hr theophylline
